Set: CDK1.CDK2.CDK4.CDK5.CDK6.CDK7.CDK8.CDK9.EGFR CPC012 A549 6H:BRD-K87909389-003-01-8:10
Species: Homo sapiens
Database: KEA3, L1000FWD kinase drug targets library
Content: genes that change under drugs that target the kinase (L1000)

Genes (449):
ABL1, ACP5, ACSL3, ACTR2, ADD3, ADGRG2, ADNP, ADO, AFF1, AK1, ALCAM, ALDH5A1, ALDH7A1, ALDOA, AMOTL2, ANPEP, ANXA11, APLP1, APPBP2, AQP9, ARHGAP12, ARHGEF2, ARHGEF7, ARID4B, ASF1A,
ATF3, ATP1B3, ATP6V1D, AUTS2, BAG3, BAG5, BANP, BCAP31, BCOR, BHLHE40, BLCAP, BMP2, BRD1, BRPF1, BSG, BTG1, BTK, C1S, CA1, CA2, CALM1, CALML5, CARS2, CAV1, CBR3,
CCL4, CD320, CD47, CDC14B, CDC25A, CDC42, CDC42EP3, CDC42EP4, CDC6, CDCA4, CDK7, CDKN1B, CDKN2AIP, CEBPA, CEBPB, CEBPZ, CELF2, CETN2, CFB, CFH, CFLAR, CGRRF1, CHERP, CHI3L1, CHMP5,
CHP1, COIL, COL1A2, COL3A1, COX5B, COX7B, COXFA4L2, CREM, CRK, CSF2RB, CSTF2T, CTBP2, CTNND1, CTSC, CTTN, CX3CR1, CYBA, CYBB, DARS1, DBF4, DCN, DDIT3, DDIT4, DDX10, DDX28,
DKK1, DNAJB1, DNAJC10, DOCK4, DUSP14, DUSP3, DUSP4, DUSP5, DUSP6, DYRK1A, DYRK2, EFEMP1, EFHC1, EHD1, EIF2S3, EIF5, EIF5A, ENC1, EXT2, FAM8A1, FAR2, FASTKD5, FBL, FBN1, FBXO34,
FCGRT, FEM1B, FEZ1, FGFR4, FKBP1B, FLRT2, FOSL1, FOXO3, FZD7, GABBR2, GADD45B, GALNT12, GAMT, GATA3, GCH1, GEM, GEMIN4, GGH, GLUD1, GLUL, GNB5, GNG10, GOSR1, GPATCH8, GPER1,
GPX1, GRB10, GRN, GRWD1, GSN, GSPT2, GSTA4, GTF2H5, H2BC4, H3-3B, HACD2, HAPLN1, HELZ, HLA-DQA1, HMOX1, HNRNPH1, HNRNPL, HSD17B8, HSPA2, HSPA8, HSPB8, HSPH1, ID2, ID4, IER2,
IER3, IER5, IFI27, IFI6, IFIT1, IFITM1, IFITM2, IFITM3, IFT57, IGF2BP3, IGFBP2, IGFBP4, IMP3, ING3, IRS2, ISG15, ISG20L2, ITPKB, ITPR3, JADE2, JMJD6, JUNB, KAT6A, KAZN, KCNE4,
KDM5B, KEAP1, KIN, KIZ, KLF10, KLF4, KRAS, KRT23, KRT7, LAGE3, LANCL1, LAT2, LCN2, LGALS3BP, LPAR1, LPIN2, LRBA, LRIF1, LRRC1, LSM5, LTBP3, LUM, LYPLA1, MAB21L2, MAFB,
MAFF, MAGEA12, MAGEA3, MAGEA6, MAOA, MAP2K3, MAP4K4, MCL1, MCUR1, MDFIC, ME2, MED13, MID1, MIEF1, MKNK2, MLPH, MME, MMP12, MPDU1, MRPS2, MTF2, MTPAP, MYC, MYO1B, NACC2,
NAP1L3, NCOA3, NDUFA7, NEDD9, NET1, NFKBIA, NGDN, NKX3-1, NMU, NOAZFP, NOTCH2NLA, NR3C1, NR4A3, NRIP1, NRN1, NRP1, NTRK2, NUP62, NUTF2, NXT1, OBI1, OPN3, OXSR1, PAN2, PANK3,
PAPSS1, PCF11, PCP4, PDE4D, PDGFA, PDIA3, PDLIM1, PDLIM5, PDXK, PEA15, PECAM1, PEG10, PEG3, PELO, PFKP, PHF20, PHLDA1, PID1, PLA2G2A, PLAGL2, PLAT, PLBD1, PLIN2, PLVAP, POLG2,
PPP1R15A, PPP1R2, PRAME, PRPF4, PRSS21, PSENEN, PSMB9, PSPH, PTGDS, PTGER4, PTGS1, PTN, PTPRO, RAB20, RAD23B, RARRES2, RBKS, RBM14, RBM38, RBP1, RBPJ, REEP5, RETREG1, RGS10, RGS4,
RIT1, RNASE1, RNF139, RNF38, RNMT, RNPS1, RPL36AL, RPP38, RRAS2, RSRC2, RUBCNL, RUNX3, RXRA, RYBP, S100P, SAMD4A, SAP30, SAV1, SCAF8, SCD, SCGB2A2, SCNN1A, SERPING1, SERTAD2, SETD5,
SFRP1, SIK1, SIRT1, SKP1, SLC16A1, SLC19A2, SLC25A44, SLC26A2, SLC26A3, SLC30A1, SLC35A3, SLC35F2, SLC5A3, SLC5A6, SLC67A1, SLC6A14, SLC7A11, SLC7A8, SMAD3, SMAD7, SMOX, SNRK, SNX10, SNX11, SOBP,
SORBS2, SORBS3, SORL1, SOX9, SPRY2, SRD5A1, SRGN, SRPX, SRSF6, SSR3, STAT1, STC2, SULF1, SULT1C2, SUV39H1, TACC1, TACSTD2, TAF9, TAP2, TBL1X, TBP, TBPL1, TBX3, TCTN1, TENT5A,
TFAP2C, TFF1, TGFBR3, TGIF1, TIMM9, TIPARP, TLCD3A, TLE1, TMEM106B, TMEM11, TMEM14A, TNFAIP6, TNFRSF1A, TNFRSF21, TNNC1, TOB2, TRIM32, TSC22D2, TSKU, TSPYL5, TUFT1, TUSC3, TXLNA, USP22, UTP3,
VBP1, VEZF1, VGLL4, VPS52, VWA8, WAC, WIPF2, XAF1, XBP1, XIST, XK, YES1, YTHDF1, ZBED4, ZBTB18, ZCCHC14, ZCCHC2, ZFP36L1, ZFP36L2, ZNF12, ZNF202, ZNF22, ZNF263, ZNF292
